# LJP006 BT20 3H-BMS-387032-1.11

Organism: Homo sapiens
Source: Enrichr library LINCS L1000 Chem Pert
Set type: genes differentially expressed after treatment with a drug or compound
Resource: https://clue.io/

Up-regulated or higher (15):
ANXA6, BCHE, CFH, CHGB, CLU, CXCL5, GUSBP3, LDOC1, LXN, NREP, PAPSS2, PRKCB, QPRT, SERPINE2, TRBC1

Down-regulated or lower (36):
- GATA2 (GATA binding protein 2)
- GADD45A (growth arrest and DNA damage inducible alpha)
- ACD (ACD shelterin complex subunit and telomerase recruitment factor)
- TIPARP (TCDD inducible poly(ADP-ribose) polymerase)
- KLF4 (KLF transcription factor 4)
- ATF3 (activating transcription factor 3)
- DNAJB1 (DnaJ heat shock protein family (Hsp40) member B1)
- SOX9 (SRY-box transcription factor 9)
- ZFP36 (ZFP36 zinc finger CCCH-type)
- HMOX1 (heme oxygenase 1)
- IER3 (immediate early response 3)
- TACSTD2 (tumor associated calcium signal transducer 2)
- DLX2 (distal-less homeobox 2)
- KRT14 (keratin 14)
- STC2 (stanniocalcin 2)
- FOSL1 (FOS like 1, AP-1 transcription factor subunit)
- DDIT4 (DNA damage inducible transcript 4)
- CDKN1B (cyclin dependent kinase inhibitor 1B)
- KRT17 (keratin 17)
- LUM (lumican)
- PLK2 (polo like kinase 2)
- MAFF (MAF bZIP transcription factor F)
- KRT6B (keratin 6B)
- MYC (MYC proto-oncogene, bHLH transcription factor)
- TIMP3 (TIMP metallopeptidase inhibitor 3)
- NFKBIA (NFKB inhibitor alpha)
- CXCL14 (C-X-C motif chemokine ligand 14)
- CCN1 (cellular communication network factor 1)
- ADM (adrenomedullin)
- SERPINB2 (serpin family B member 2)
- CDC25A (cell division cycle 25A)
- FZD7 (frizzled class receptor 7)
- AREG (amphiregulin)
- HES1 (hes family bHLH transcription factor 1)
- DLC1 (DLC1 Rho GTPase activating protein)
- ARID4B (AT-rich interaction domain 4B)
